Set: ketotifen-5842
Species: Homo sapiens
Database: Harmonizome dataset CMAP Signatures of Differentially Expressed Genes for Small Molecules
Set type: small molecule perturbation
Association: gene-small molecule associations by differential expression of gene following small molecule perturbation
Measurement: gene expression by microarray

Increased expression (100):
CALHM2, ADAM5, CYTH1, EHBP1L1, MTUS1, CACNG1, KCNAB1, LYPD3, GRAMD4, RAB11B, PTGER3, FGF1, MTM1, FLI1, GABARAPL1, TSKU, ZBTB1, CFLAR, SLC43A3, HDAC5, SLC25A44, ZNF702P, ANK1, TFE3, SOX13,
RBBP9, ZNF484, SPRYD7, ST3GAL6, MAPK1IP1L, CCDC93, NUFIP1, PAOX, AHI1, HAUS6, FGF5, TMCC1, SUMO1, TNFAIP1, DOCK5, PDGFB, NID2, PRKDC, GNL1, POLG, SMARCA4, LRRC37A3, CFAP45, KIAA0753, RB1CC1,
PTK2B, ZNF358, AKR1C1, IFI6, DOCK9, GTPBP4, SCARB2, REX1BD, ISG20, ZMYND11, MEG3, AMFR, BEND5, ACYP1, TRPV6, SMAD7, PPP3R1, TCP11L1, MACF1, SEMA4D, IKZF5, GGA2, CSPP1, MLLT3, CTNND2,
FAM50B, RIBC2, USF2, TRMO, PEX10, CNOT8, PDE4DIP, CATSPERZ, EPS8L1, CES2, CCPG1, ACTR5, CLU, RNF125, MAGEA5P, TLE2, SLC7A1, SLC48A1, PER3, ZNF324, QRSL1, VAMP1, NDUFA2, SPIDR, PLSCR1

Decreased expression (100):
GPATCH1, TOP6BL, TNFSF12, MAST3, CNKSR1, TNRC6B, USP27X, TMEM62, CENPO, RAB3A, DSPP, FAM186A, IRF2, TKFC, TSPAN1, JCAD, ZNF280D, CUL9, RGP1, RNPEPL1, NOCT, KMT5A, COBL, AGPAT3, FAT4,
VEZT, PLEKHO2, RNF19A, SPATA1, CLDN15, JUNB, CYP17A1, FGD1, EPPK1, ANKZF1, IFIT2, CLEC16A, HIVEP3, WDCP, ZNF446, OR7E47P, SNIP1, VSIG10, GPRASP1, SARS2, BATF3, JHY, CXCL3, IL1RAPL2, ZNF528,
STEAP4, ERF, BRAF, H2BC7, TNKS2, RNF31, BBOF1, P3H2, CAMTA2, SERPIND1, CTSO, MICAL1, SULT2B1, NCS1, CCNA1, LZTR1, SAMD9, SCAI, EN1, BDH1, STAG3, ARID3B, MAP3K2, TUBA3C, INCENP,
PRR14L, TMSB15A, NFS1, BTF3P12, KCTD7, ZDHHC14, NPFFR1, BOLA1, AK5, RIN1, PDE6C, CCZ1B, CUEDC1, BBS7, NHEJ1, RPS6KA4, UBQLN4, PADI1, H2AC13, SH2D4A, MPI, SENP2, NACA2, PLEKHA2, FUT1
